Organism: Homo sapiens
Source: Enrichr library LINCS L1000 Chem Pert
Set type: genes differentially expressed after treatment with a drug or compound
Resource: https://clue.io/

Up-regulated or higher (88):
POU5F1P4 CNPY2 ACSF2 PSIP1 ITGA6 MLNR PRCP EDA HOMER2 MBNL1 ATOSB BCR LINC00115 SYK NPR2 ARMC1 RAD50 BCL6 DHTKD1 GSTT4 ATXN2L C3orf52 TAFAZZIN HCK HNF4A
CBX4 AP2S1 NOS3 PSMA7 CASP10 CHGA NFIB ITGA5 CNTN1 CA14 CEP104 NOTCH1 RAB5A CLDN7 CRHR2 CACNG5 CHMP1B CACNG4 HIPK3 ATG3 C11orf71 GLO1 RBMS1 ASAP2 NUDT7
METTL16 C1orf54 CSTF2T EEF1E1 CBFA2T2 CALD1 ARHGAP28 HFE CXCR5 DTNA ATP1A1 PWP1 TBC1D1 PMVK COL6A1 APOE RAP2A RNGTT LINC00597 GPR107 PTPRF ATXN10 NOS2 PNLIPRP2 SGF29
HAVCR1 AMDHD2 ARID5B OTOF CCDC59 SHTN1 ATF1 CLTB ITGA2B QTGAL C6orf62 CPLX2 HNRNPH3

Down-regulated or lower (46):
FANCE, ZNF586, APRT, JADE2, CAPNS1, BABAM2, AGRN, ASMT, COASY, AFM, ANKRA2, NIPSNAP1, MAPKAPK2, ATXN7L1, CD86, CRCT1, HBQ1, ARL3, PPIE, LYRM1, RAI14, ARPP19, STAT5B, ARSD, TAT,
MRPS2, EVA1B, EPHB1, ACAT1, KCNJ12, CCN2, IGFBP1, PIN1, PFKL, GFRA3, BMP7, GFI1B, RNPS1, ARHGAP25, CD84, ANKRD2, ADAM23, CAT, BNIP3L, ATP2B3, FBXO38

Gene set: CPC005 PC3 6H-digitoxigenin-10.0
